# BRD-K56751279_Y-39983_HS578T_3_h_1.11_um

Organism: Homo sapiens
Source: Harmonizome dataset LINCS L1000 CMAP Signatures of Differentially Expressed Genes for Small Molecules
Set type: small molecule perturbation
Association: gene-small molecule associations by differential expression of gene following small molecule perturbation
Measurement: gene expression by L1000 assay

Increased expression (13):
CA1, CA12, CADM1, CD44, DDIT4, MAB21L2, PCOLCE, POSTN, RPL39L, SAP30, SFN, SMARCA1, TUSC3

Decreased expression (44):
CXCL9, GDF15, EDN1, CCN1, CXCL1, ADRB2, ANXA3, HLA-DQB1, CDH3, LYZ, EGR2, HLA-DQA1, PMAIP1, ATF3, H1-2, H4C3, LEF1, CXCL10, TPPP3, CSF2RB, RGCC, ALDH5A1, ADGRG6, TNFSF10, S100P,
PEG3, ATP1A2, CCND2, TCN1, CPE, IFI16, SLC7A11, WWP1, CD200, ALDH1A1, AMIGO2, LGR5, EIF5, TGFBR2, F11R, RTN1, CCN2, GADD45A, 1060P11.3
